Set: LJP006 SKBR3 24H-lapatinib-1.11
Species: Homo sapiens
Database: Enrichr library LINCS L1000 Chem Pert
Set type: genes differentially expressed after treatment with a drug or compound
Resource: https://clue.io/

Up-regulated or higher (74):
TPBG, CEMIP, CRYM, PLEKHF2, ARMCX2, IFI27, MVP, TXNIP, CRISP3, TOX3, NUCB2, FUCA1, CTBP2, WFDC2, YPEL5, SPDEF, ARL6IP5, BHLHE41, LAMP2, MANSC1, TJP2, SRGN, ERBB3, PPM1A, KCNMA1,
TFPI2, KAT6B, TFF3, SOCS2, PLS1, AMACR, DAB2, LCN2, WNT5A, SCGB2A1, CRYBG1, TNIP1, SSPN, HBP1, CAMK2N1, SLC15A2, VTCN1, DEPTOR, PROM1, ADIRF, ZNF277, ESR1, MYLIP, TRIM2, XBP1,
ELAPOR1, SELENBP1, AKAP9, CD9, VPS28, CCNG2, FOXO3, SLC67A1, MYB, ABCG1, IGFBP3, LAMA3, APOD, TNFSF10, AGR2, RAB9A, NR4A2, MDK, SERPINB1, ELF3, SCGB1D2, XIST, CAPN1, MERTK

Down-regulated or lower (61):
HLA-DQB1, MKI67, MYBL2, RRM2, GPI, PLA2G2A, FGFR3, PFKP, SET, HLA-DQA1, FASN, ADM, CDCA8, MELK, AKR1B10, CDC25A, GBP1, TOP2A, CCND1, RGS5, TACC3, NUTF2, ATAD2, FABP5, KLF6,
CDC20, BIRC5, CCNA2, SRM, NME1, TMEM97, KIF20A, TUBG1, NEK2, CCNB2, HSPH1, IL1RN, SCD, PCDH9, SLC25A15, UBE2S, DHCR7, CA2, PLK1, CDKN3, CENPF, GAL, TYMS, TPX2, CLTB,
IFRD2, ASF1B, EIF5A, MCM4, EBP, INSIG1, LMNB2, UBE2C, AMFR, CDCA3, LMNB1
